# K562 RALTITREXED 100NM 24H

Organism: Homo sapiens
Source: Enrichr library Sciplex Drug Perturbation Signatures 2025
Set type: genes differentially expressed after treatment with a drug or compound
Resource: https://jaspar.elixir.no/

Up-regulated or higher (497):
ABCC1, ABHD2, ABHD3, ABL1, ACBD3, ACER2, ACSL4, ACSM3, ACSS2, ACTR3, ACTR3C, ADAM17, ADAMTS14, ADH5, ADPGK, AFF1, AGO3, AHI1, AK3, ANAPC16, ANK3, ANKRD26, ANLN, ANO10, AP1S2,
AP3B1, AP3D1, APBA2, APTX, ARHGAP17, ARHGAP18, ARHGAP24, ARID3A, ARL8B, ASAP1, ASAP2, ASH2L, ATAD2, ATAD5, ATM, ATP1B3, ATP2B4, ATP6V0A2, ATP9B, BAIAP2L1, BCR, BHLHE40, BLOC1S6, BLVRB, BMPR2,
BRAF, BRCA1, BRCA2, BRIP1, BTAF1, CA8, CALU, CASP8AP2, CAVIN1, CCHCR1, CCNE2, CCSER2, CD47, CD58, CDC42BPA, CDC45, CEMIP2, CENPP, CENPU, CEP152, CEP57, CEP85L, CERS6, CFLAR, CHAF1A,
CHST11, CLASP1, CLASP2, CLIP1, CLPTM1, CLSPN, CLSTN1, CMBL, CMC2, COP1, COPA, COPB1, COPB2, CORO1C, COX8A, CPEB4, CR1L, CREB3L1, CREM, CRK, CST3, CSTPP1, CTSB, CYBRD1, CYRIB,
DCHS2, DDB2, DDX11, DDX39B, DDX6, DEK, DENND1B, DENND4A, DENND4C, DGKH, DGLUCY, DHCR7, DHDDS, DIAPH3, DIP2A, DMAP1, DNA2, DNAAF9, DNAJC1, DNAJC6, DNMT1, DOCK2, DSCAM, DST, DTL,
E2F7, ECE1, EEF2K, EGLN1, EIF4A3, EIF4G3, ELAPOR2, ELF2, ELP4, ENOSF1, ENPP3, EPB41, EPS15, ERC1, ETV6, EXO1, EYS, EZH2, FAM114A1, FAM117A, FAM13A, FAM13B, FAM193A, FAM222B, FANCA,
FANCB, FANCI, FANCL, FASTKD1, FBXL13, FBXO11, FBXO34, FBXO42, FDPS, FLNA, FNBP1L, FNIP2, FOXO3, FYB1, GABPB1, GABRG3, GATAD2A, GDA, GDNF, GFOD1, GGT7, GLO1, GMPR, GNAS, GNB1,
GPAT3, GPATCH8, GPC5, GSK3B, HACE1, HADHB, HAT1, HBA2, HBE1, HBG1, HBG2, HBZ, HERC1, HERC4, HMGCS1, HSPG2, IFT25, IGF2R, IGFBP4, IGSF1, IL27RA, INIP, INPP4A, INTS6L, IPO9,
IQGAP1, ITGA2B, ITGB3BP, ITSN1, ITSN2, JMJD1C, KDM2B, KHDC4, KIAA1958, KIF13B, KIF1B, KLHL22, KNTC1, KTN1, L2HGDH, LAPTM4B, LAPTM5, LARP1B, LIMS1, LIN54, LPGAT1, LRIG1, LRP10, LTBP1, LYZ,
MACF1, MACO1, MACROH2A1, MAP1B, MAP3K5, MAP4K3, MAP7, MAPKAPK2, MARCHF3, MAST2, MASTL, MBD4, MBD5, MBNL2, MBOAT2, MBTD1, MCM4, MCM8, MED15, MELK, MFGE8, MFSD11, MGAT5, MGST3, MIB1,
MICAL2, MICU1, MMS22L, MOB1B, MOB3A, MON2, MPHOSPH9, MSH2, MTCL1, MTF2, MTMR14, MYBL2, MYH10, MYO1D, MYO1F, MYO3B, MYO9B, MYSM1, N4BP2L2, NBEAL1, NCALD, NCAPG2, NFATC2, NFATC2IP, NLRP1,
NPRL3, NSD2, NSF, NUMA1, NUP107, NUP160, OGDH, ORAI2, ORC3, OSBPL6, OSBPL9, OXSR1, P2RX1, PAIP2, PARD3, PCDH9, PCM1, PCMT1, PCMTD1, PCSK6, PDE4D, PDPR, PEAK1, PFKP, PHACTR4,
PHGDH, PHLPP1, PHTF1, PHTF2, PI4KA, PIK3C2A, PIK3CB, PKIB, PKN1, PLAGL1, PLCL1, PLEC, PLEKHA2, PNISR, PNPLA8, POLA1, POLA2, POLE, POLK, PPARD, PPFIA1, PPP1R12A, PPP1R12B, PPP1R16B, PRIM2,
PRKACB, PRKCA, PRKCB, PRKRIP1, PTBP3, PTGES3, PTH2R, PTPRJ, PTPRS, PUM2, PWWP2A, QPRT, RAB12, RAB31, RAB5A, RABEP2, RABGAP1L, RAD51AP1, RAP1B, RAPGEF2, RASA2, RB1, RB1CC1, RBBP4, RBBP8,
RBM33, RBM39, REEP3, RELN, RERE, RFC2, RFC4, RFWD3, RFX2, RGS20, RHAG, RHCE, RHD, RIPOR3, RNF115, RNF168, RNF215, RNF24, ROCK2, RPL11, RPS17, RPS4X, RPS6KA3, RPS6KA5, RRAS2,
RRM1, RSRP1, RYBP, S100PBP, SAE1, SCAF11, SCAND3, SCMH1, SDHA, SEC24A, SEC31A, SEL1L3, SELENOI, SEPTIN6, SERINC3, SERPINB6, SFI1, SFXN5, SIMC1, SIPA1L1, SIRAL2, SKA2, SLC10A7, SLC22A23, SLC23A1,
SLC25A37, SLC39A11, SLC44A5, SLCO2B1, SLF1, SLF2, SLMAP, SMAD5, SMCHD1, SNAP23, SNX29, SOAT2, SORBS1, SPC25, SPIDR, SPPL2A, SQLE, SQSTM1, SRGN, SRSF4, SSH2, ST3GAL2, ST8SIA6, STAT3, STAU2,
STIL, STK24, STRBP, STRIP2, STRN, STXBP3, SUZ12, SYCP2, SYNGAP1, TAF15, TANC2, TANGO2, TAPT1, TAX1BP1, TBCE, TEC, TET1, TFR2, TFRC, TLK2, TM9SF3, TMEM164, TNFAIP8, TNIK, TNKS,
TOP6BL, TOR1AIP1, TP53BP1, TPM4, TRAPPC9, TRIM24, TRIM56, TRPC1, TRRAP, TSPAN14, TTC17, TTC28, TTLL10, TUBGCP5, TUSC3, UBE2D2, UBE2K, UBE4B, UBR3, UBXN4, UFD1, USP33, USP34, USP37, VIM,
VPS13B, VPS13C, VRK2, WDR26, WDR33, WDR59, WDTC1, WIPF2, WNK1, XIAP, ZBTB35, ZCCHC7, ZGRF1, ZHX3, ZKSCAN1, ZMIZ1, ZNF367, ZNF431, ZNF445, ZNF609, ZNF710, ZNF846

Down-regulated or lower (500):
CDCA2, ARL15, PDCD11, GNAQ, DCAF7, NOP56, FARS2, BMPR1A, H2BC5, UBR2, ANKRD28, PPP2R5C, IMMP2L, CARS1, RC3H1, PRC1, ZNF207, RHEB, MAML2, CHCHD3, CAMKMT, SEH1L, ARID1A, MTDH, TOP2A,
NSUN6, UBE3C, TAOK3, ALDH1A2, DOCK8, QKI, SOS2, RACK1, BZW2, YWHAZ, GALNT5, CMSS1, EPB41L2, SCARB1, RPTOR, PTP4A2, EHMT1, ANP32A, DIP2B, SLC35D4, NOL9, KPNA6, OLA1, PUS7, UBE2J2,
LDAH, EIF5B, NR6A1, ATXN2, SRRM2, EIF2AK1, SON, RPS29, GDPD1, MARCHF6, HSP90AA1, IGF2BP2, PKP4, KRT8, NT5DC3, PLCB1, MRPL37, SMYD3, RHBDD2, DTD1, UBE2G2, SIK3, CCNI, RALGAPA1, HNRNPU,
CSPP1, SMARCA4, NARS2, GALNT2, H2BC8, CDK6, PIEZO1, UBE2B, BLTP3A, PSMB2, E2F3, SIRT7, RICTOR, ARIH1, RRP1B, USP6NL, NQO2, PIKFYVE, USP15, RPL14, YES1, NCAPD2, TNPO2, CAB39, MAN1A1,
RPS9, ZMYND8, CAPN15, CNKSR3, MGA, RPL38, SSR1, HMMR, CBFA2T3, THRAP3, GAPDH, CRKL, ZC3H18, ZCCHC8, QSER1, MRPS18B, VKORC1L1, LBR, AIG1, NUCB1, SLC6A8, THRB, SKP1, SYAP1, AIMP1,
HNRNPC, STIP1, SFSWAP, PHF14, ABL2, ACBD6, MED13L, USP14, KIF20B, FBL, TIAL1, HEATR1, HNRNPA2B1, GFM1, GATAD2B, METTL8, LYRM4, VCL, PRAME, SRMS, CLTC, ACTN4, RPL23A, PIAS1, RPS8,
MKI67, BIRC6, CENPF, ORC5, TPST2, SLC35F5, DYRK1A, RPRD1A, PA2G4, PDIA6, RPL35A, HSPA5, NMU, GATA2, COMMD10, OGA, ERBIN, CHD1, TIAM2, SYTL2, JARID2, H4C3, ILF3, RAD51B, WDR4,
ATP13A3, GANAB, RMND1, SLC35F2, SLC2A3, NPM1, HDAC8, PIF1, TMEM181, XPO1, CTNND1, MBOAT7, TRIM27, PNPT1, SLC6A6, FLNB, PSMB1, LONP2, LYN, RABGAP1, SERP1, KDM4B, MTCL2, NMT1, IPO7,
TPT1, HS3ST3A1, NCOA3, PRRC2C, CALN1, GNPDA1, STAT5A, HMGXB3, KIF2A, RNF216, TFCP2, NOL4L, NUP155, SMARCC1, HSPA9, POLR2A, MLXIP, BDP1, CHD7, API5, SRPK2, UTP20, NOL11, SCN9A, RPL4,
RPS3, SCD, DDX10, PTRH2, SSR4, TXNIP, CANX, AK2, OXNAD1, TTC27, SSBP3, KAT6A, SERPINA2, LARP4B, PRRC2A, TIMM23B, TRAP1, PPARGC1B, RPS18, BRIX1, PPM1H, SCFD2, BUB1, TMEM245, SHTN1,
CNNM2, EIF3I, URB1, CXXC5, AMBRA1, DYNC2I1, CNTNAP2, SOX5, TBL1XR1, DNAJC11, KCNQ5, AGO1, PABPC1, USP32, PCBP2, ANKRD11, H2AC6, OSTC, SUMF1, XPNPEP3, NDUFA1, ATG7, IGF2BP1, NME7, LDHA,
PPIB, ERGIC1, ZC3H8, TMBIM6, MRTO4, AFG2A, HSP90AB1, PRELID2, USP47, RAB7A, RPL32, PARG, NR3C1, GSPT1, RPL7L1, LDLR, SND1, NVL, ZEB2, SERBP1, TLK1, ESD, GSE1, LCLAT1, FHIT,
TRUB2, PMEPA1, EIF3B, UBN2, GEMIN5, NCAM2, RASSF3, RBL2, UCK2, R3HDM1, HLCS, ZNF292, PGK1, GBE1, GART, RSU1, RAB27A, ZRANB3, DCAF1, SATB2, MRPS10, RPL37A, ZNF277, WDR43, TMEM116,
MTPN, PIBF1, EIF4G1, THADA, NUP153, SGMS1, UTP18, WASF2, SLC38A1, RDH11, NOP58, ENOX2, MTOR, GPATCH4, EMC3, PUM3, LIAS, NOL10, COG5, WDPCP, GTPBP10, LARP1, CDKAL1, SUMF2, NUP42,
ATRX, ARID2, AGAP1, CPED1, CDC14A, EFTUD2, TGFBR3, MSI2, TSC22D2, ATAD2B, HCFC1, CTSH, RPS10, BMP2K, NUCKS1, TUBB, LMNB1, NDC1, MKLN1, RPL30, RNF217, LDHB, RCOR1, HSPD1, GULP1,
SMAP2, PDIA4, HSP90B1, SSBP2, MTIF2, TANGO6, PRPF40A, RPLP2, AGPS, JPT1, ENO1, CENPE, HNRNPF, SLC25A13, PPP1R21, FAM135A, DHX30, SLC20A2, LRP12, GOLIM4, TNPO3, SLC7A6, SLC25A12, CCDC137, PROS1,
PLOD1, TPX2, RABEPK, RALA, CDYL, BPTF, PDE4A, CUL5, EXOC4, ADNP, AHCYL2, ASH1L, LUC7L3, ARHGAP15, HPCAL1, CCDC57, DPP8, TAF1, KIZ, CD320, BCOR, H3C4, OSBPL3, ANKIB1, ZFP36L2,
RPLP1, CNOT2, RANBP10, EP400, FUBP3, KIDINS220, ZFPM2, SLC25A21, AGFG1, GMDS, PLA2G12A, MBNL1, MAPK1, CHLSN, RPL10A, TYW1, HNRNPR, ZFAND3, EIF2B3, YARS1, RBM15, TMEM131, RPL28, AK1, EYA3,
SORCS1, MUSK, RHBDD1, EIF4B, ITPR1, KLHDC10, GAB2, SETD5, KIF14, TRAPPC8, KATNA1, DDX56, EVL, UBE3D, LPIN2, KMT2A, PPIL2, LSM12, ASPM, EIF3H, GTF2E2, PAICS, TCOF1, SLC25A2, GLUL,
ETF1, NME1, CSNK1G2, POU2F1, PRKDC, G3BP1, PICALM, CCDC91, KIAA0319L, NONO, PRRC2B, BRD4, TPR, CD55, EXPH5, EIF4A1, MDN1, DENND1A, ADAR, ACACA, PRKAR2B, FXR1, DLGAP3, NLN, TAF1D
